Organism: Mus musculus
Source: Enrichr library HDSigDB Mouse 2021
Set type: gene signatures collected for Huntington's disease research
Resource: https://www.hdinhd.org/

Genes (165):
Bcs1l, Pcdhgb6, Phyhd1, Hdhd3, Gnaz, Ap2b1, Cacna1c, Sv2b, Cdh5, Arpc5l, Faf2, Nol9, Cfap410, Abca9, Brinp1, Ralbp1, Pfkl, Srpk1, Foxk1, Gpm6b, Sel1l, Trmt10c, Cacng3, Cyfip2, Secisbp2l,
Slc1a1, Tdrd7, Bok, Rasgef1a, Sdhaf3, Iqgap2, Vps53, Wwc2, Prmt8, Bcl7a, Epb41l1, Pde4dip, Ehd1, Bbs5, Slc25a36, Syt2, Ocrl, C1qa, Slc25a31, Prkag2, Hdac2, Pdia4, Prkd1, Hnrnpr, Amn1,
Uggt1, Atpaf1, Mrtfb, Prkaa2, Qrich1, Ahnak, Rock2, Cacna1b, Ndufb6, Tmem143, Vps50, Pgs1, Dbn1, Plpp3, Crot, Nedd4, Adgrb2, Ddost, Nlgn3, Arid1a, Serpinf1, Pcyt2, Clec16a, Yif1b, Otulinl,
St8sia3, Hsp90b1, Prkab1, Dpp9, Nav3, Rpusd3, Sema4b, Nup62, Gphn, Eno3, Nudt18, Lrrtm3, Slc25a20, Kcna4, Bag6, Ergic1, Tubgcp3, Tanc2, Sdc4, Lrrc8b, Slc20a1, Gucy1a1, Ube3c, Fnbp1l, Upf2,
Dhx32, Sh3kbp1, Rhbdf1, Plxna4, Ndufs3, Tmem11, Smad3, Tusc3, Slc5a7, Alg1, Bbs9, Krr1, Ap2a1, Sgk3, Unc13a, Chrm3, Clpb, Thumpd3, Kcnk1, Gsk3b, Pcdh7, Gulp1, Gabra4, Sorcs1, Lingo1,
Lyst, Uvrag, Tex10, Diaph2, Kcnip2, Ago2, Stim2, Plxna2, Asic4, Ap1s1, Myh10, Ptk2, Iqsec2, Mgrn1, Kcnma1, Ctnnd2, Sacs, Ganab, Dnajc5, Ccdc6, Vps52, Nars2, Mex3c, Scai, Syt6,
Relch, Grin2b, Ttyh3, Stx3, Xpo7, Slc25a23, Rap2a, Sorcs2, Ptk2b, Iqsec1, Rap1gap, Nckap1, Clint1, Chkb, Arhgap26

Gene list: Striatum Protein Module pM21 (Darkred) PMID26900923
Study: PMID:26900923
